K562 VANDETANIB 1ΜM 24H
Homo sapiens, Enrichr library Sciplex Drug Perturbation Signatures 2025

Set type: genes differentially expressed after treatment with a drug or compound
Resource: https://jaspar.elixir.no/

Up-regulated or higher (499):
AARS1 ABCA7 ABCB10 ABCC5 ABHD2 ABO ACD ACSL4 ACSM3 ACTR3C ACYP2 ADAMTS6 ADAMTSL4 ADD1 AFF1 AFF4 AGAP1 AGPAT3 AGR2 AMMECR1 ANKRD12 ANKRD13C ANKRD17 AP1S2 ARFGAP3
ARID1B ARID3A ARID4A ARID4B ARL5A ASCC3 ASH1L ASXL1 ATAD2 ATF7IP ATM ATP1A4 ATRX BCAS3 BCLAF1 BICRAL BLTP3A BLVRB BMP2K BPTF BSG BST2 BTBD7 BTF3L4 CALN1
CAMKMT CANX CAPZA2 CAPZB CDC14A CDC27 CDH12 CDIN1 CDKAL1 CFDP1 CHAF1A CHD8 CHML CHPT1 CIZ1 CLYBL CMBL CMC4 CNOT4 CNST COG8 COLGALT2 COX6A1 COX7C COX8A
CPEB1 CPQ CR1L CRPPA CRTAC1 CSDE1 CTBP2 CTCF CTSD CUX1 CYTH1 DAZAP2 DCAF6 DCAKD DCP2 DEAF1 DENND1A DENND4C DENND5B DGLUCY DMXL2 DNAH14 DNAJC1 DNAJC11 DNAJC8
DOCK11 DROSHA DYM EAPP EIF4B ELF2 ELOVL6 ELP2 ELP6 EMP2 EPB41 EPC1 EPHX2 EPS15 ERC2 ESYT2 ETFA ETV6 EXOC4 FADS2 FAF1 FAM184A FAU FAXDC2 FBXL20
FBXL5 FBXO11 FBXO34 FBXO9 FCHSD2 FGD6 FHIT FNBP1 FOXO3 FRYL FTL GAB3 GABPB2 GABRG3 GALM GALNT5 GALNT6 GCC2 GDA GDPD1 GLG1 GMCL1 GNB1 GOLGA2 GOLIM4
GPATCH8 GPC5 GPC6 GPHRA GSE1 GTF2IRD1 GYPE HADHA HBA1 HBA2 HBE1 HBG1 HBG2 HBZ HDGF HECTD4 HELZ HEMGN HERC1 HIP1 HIPK2 HLA-E HLTF HSD17B11 ICE2
IDUA IGF1R IMMP2L IMMT INPP5B INTS6L INVS IRAK1 IRS2 JAK2 KANSL1 KANSL2 KATNIP KDM2A KDM4C KEL KIAA1328 KLHL21 KLHL24 KMT2C KNL1 KRT18 KRT19 LAMP2 LAMTOR4
LARP1 LARP4 LARP4B LCLAT1 LDAH LGR4 LIMK2 LMO2 LNPK LPGAT1 LPIN2 LRCH3 LRP10 LTBP1 LYST MAD1L1 MANBA MAP3K2 MAP3K20 MAP3K4 MAP3K5 MAP4 MAPKAPK2 MARCHF8 MARF1
MARK3 MAVS MBD5 MBOAT7 MCF2L2 MCM3AP MDM4 MECR MED13L MFSD2B MICAL2 MICALL2 MICU1 MIURF MKRN1 MMS22L MPG MRPS18B MRPS25 MSH2 MTA3 MTHFR MTREX MUSK MYH10
MYO9A N4BP2L2 NAF1 NARS2 NBEAL1 NCOA1 NCOA3 NCOA6 NEDD8 NFATC2IP NFE2 NFIA NIBAN1 NIPBL NPC1 NPRL3 NRCAM NSD2 NSD3 NUDT3 OAZ1 OSBPL9 OSGIN2 PARD6B PARP1
PCNT PDCD4 PDE11A PDZD8 PEX26 PGPEP1 PGRMC2 PHACTR2 PHF12 PHF3 PHIP PI4KA PIGU PITPNC1 PLEKHA2 PLEKHA5 PMEPA1 PPIG PPP1CC PPP1R12B PPP1R21 PPP1R9B PPP2R5C PRKAR2B PRKN
PRKRIP1 PRPF38A PTGES2 PTH2R PTPRK QPRT QTMAN R3HDM2 RAB31 RAB33B RABGAP1L RABGEF1 RACK1 RAD51B RAPGEF2 RARS2 RASA2 RBBP4 RBL1 RBM33 RBM4 RBM6 RCOR3 RFX7 RHOT1
RLF RNF138 RNF41 RNFT2 ROBO2 RORA RPL10A RPL13A RPL18 RPL21 RPL28 RPL30 RPL31 RPL36 RPL37 RPLP0 RPLP1 RPN2 RPS11 RPS12 RPS17 RPS21 RPS28 RPS29 RPS3
RPS4X RPS6 RPS6KC1 RPS8 RPS9 RREB1 RSBN1L RSRC1 RSRP1 RTL10 RTN3 RYBP SACK1H SART3 SASH1 SCD SCMH1 SDHB SEC11A SEC22A SEC62 SEL1L3 SEMA3C SENP6 SET
SETDB1 SFTPA2 SHPRH SKA2 SLC11A2 SLC25A1 SLC25A12 SLC25A13 SLC25A21 SLC2A13 SLC30A9 SLC39A8 SLC44A2 SLC44A5 SLC7A2 SLCO2B1 SMAD3 SMARCA5 SMIM8 SNAP29 SND1 SORBS1 SP3 SPATS2 SPECC1
SPPL3 SQSTM1 SSH2 SSR2 SSX2IP ST3GAL2 ST3GAL3 ST7L ST8SIA6 STAG2 STAT2 STAU1 STK24 STK40 STRN3 STX12 STX8 STXBP3 SULF2 SUMF1 SUPT3H SUSD1 SYCP2L SYNRG SYTL2
TANC2 TBC1D5 TCERG1 TEX9 TFDP2 TFF1 TFR2 THADA THOC2 THSD4 TKT TM2D1 TMEM135 TMEM164 TMEM245 TMEM59 TNRC18 TOPBP1 TPGS2 TRAK2 TRAPPC8 TRAPPC9 TRIM33 TRPM7 TSPAN14
TSPAN32 TUBB TUBGCP3 TUBGCP4 TXNDC11 TXNIP TXNRD2 UBA3 UBE2D3 UBR4 UHRF2 UIMC1 UPF2 USP48 USP54 USP8 UVRAG VPS13B VPS13C VPS35 VPS41 VPS72 VWA8 VWDE WDR33
WDR45 WDR59 WDR7 WDSUB1 WIPI2 WWOX XKR3 XRN1 YME1L1 ZBTB20 ZC3H13 ZC3H15 ZCCHC7 ZDHHC14 ZER1 ZFPM2 ZHX3 ZKSCAN1 ZMYND8 ZNF100 ZNF43 ZNF586 ZNF652 ZZZ3

Down-regulated or lower (499):
UBAP2, ERI1, NPAT, HYOU1, AGO3, CLSPN, DDX46, PDIA3, POTEF, TOP2A, HNRNPC, SMG1, OCIAD1, PKP4, PICALM, CNKSR3, MAPK1IP1L, POT1, SUPT6H, EIF2AK3, PPP1R12A, XPR1, CLIC4, RNPEP, PUM1,
ACTN4, KIFC3, IQCB1, MARCHF6, CFAP161, ATP6V0E1, DDX10, PEBP1, VPS45, HP1BP3, HSP90B1, LDLR, LAPTM4B, CHD4, EIF3I, ARHGAP11A, IGF2BP3, HSP90AA1, EPB41L2, SEPTIN9, POGZ, FGF13, RAB7A, HDLBP, SH2B3,
ZNF280B, GAB2, GNPAT, SCAND3, TRMU, EGLN1, TNFRSF10A, SCN9A, ACAP2, CCDC125, STXBP4, TMEM120B, PPM1E, MYO18B, TIMM9, ZYG11B, PPP2R5E, TMEM209, HDAC3, BRWD1, POLA1, MKI67, RAB11FIP1, SRPK1, GNB1L,
CAPN2, GBE1, CEP85L, PRKCA, NUP205, MACO1, ZNF611, GGA2, DHX34, ACTR3, GMPR, ANK3, LYN, HNRNPR, DHX30, UBR3, AKIRIN1, IREB2, TENM1, FOXK2, CLIP2, CTSC, NUP93, HSPA9, MRPS27,
RALY, ASPH, KDM5B, MSMO1, FANCD2, USP32, AIG1, ENO1, TFCP2, ANTXR2, NUP214, E2F3, VARS1, VOPP1, FUBP1, SLC6A6, DNM1, ZNF804A, QKI, P4HA1, POM121, PHLPP2, LYRM7, CDK13, NSRP1,
RUSC2, SLC20A2, PPP2CB, CCNT1, SEC24D, TRAP1, CD53, AK1, FDPS, CMIP, EDARADD, NAP1L4, SLC25A16, EGLN3, VCP, PPA2, DOT1L, KIAA0232, UBE2K, CELF2, P3H1, ATP2A2, RPS6KA5, BCR, USP15,
ACACA, EGFL7, ENOSF1, RPL23A, CSTF3, SLC10A7, SATB2, TSC22D2, SETD5, SMYD3, ARHGAP6, HMGCS1, INTS6, SLA2, COMT, ZNF148, DECR1, POM121C, P4HB, POLG2, DDX56, LRP6, HSPA4, FNDC3B, RDX,
ESRRB, ZSCAN5A, SPRED2, GOLPH3, YES1, SEC31A, FDFT1, COPB1, TOX4, LARS1, ADARB1, PPME1, PSME4, ARL15, DNAJC2, P2RX1, PDIA4, RYR1, XPO7, COASY, TGOLN2, VPS13A, NT5C2, PTP4A2, VMP1,
TUBB6, ANGPT1, PRKDC, SOX5, UBR5, RNMT, EIF5B, DIAPH1, SUCLG2, MYO1D, EIF3H, ENPP3, RNF213, MSI2, HMBOX1, NUP107, DLGAP3, MAP4K4, TMEM165, AMOTL1, SHTN1, PDLIM5, KLHDC10, ARHGAP15, NLRP1,
NTAQ1, ILRUN, RERE, PDIA6, PTPRR, CPEB4, SLC39A11, H4C8, NCAM2, MED12, NQO2, DNM2, NUFIP2, MPP2, MLXIP, UBXN7, NRIP1, RAB27A, TNRC6A, IPO7, CTDSPL2, RIPOR3, SCG3, CDC42BPA, SSBP2,
GNPDA1, PRKCB, SLC33A1, FAM216A, AAK1, USP6NL, EIF4G1, EZH2, RHBDD2, PSMB1, PRAME, PTPRS, CD2AP, DCHS2, AUH, STAT5B, ZEB2, RAB22A, STAT5A, NT5C3A, MTHFD1L, RESF1, ADGRB3, PROS1, RFX3,
TIAM2, ARHGAP21, FERMT3, OGFOD3, CNTNAP2, PPIP5K2, PHF19, SFPQ, KAZN, NMU, EXOC3L2, MARCHF3, TTC7B, BZW2, POLR2L, CARD11, CHCHD2, NUP153, PCED1B, AKAP11, HSPD1, ERICH1, SLC35D4, CBL, CALU,
UBB, CA8, MGAT5, TMEM181, PRMT5, CCDC88A, NUP54, RAI14, ABCC4, TDRD3, MBNL1, ERBIN, TRAPPC10, SLC25A36, EIF4G3, PARD3B, RBM20, LTAP1, ADAM17, MACF1, SOS1, ZNF496, RNF217, GPBP1L1, HLCS,
SMC4, UBA6, RUNX1, TRRAP, ATP5MC2, USP34, FOSL1, ITPRIP, WDR26, LRRC8B, INO80, PTPN7, TGFB1, PIKFYVE, BLTP3B, UBP1, STON2, CBFB, ORC5, APOO, KDM3B, SLC16A1, AMBRA1, ACSL3, PRPF40A,
HBS1L, TCF12, JPT1, CENPF, CCT8, SNRNP70, TBL1XR1, FAM193A, RHOH, BAZ1B, MORC3, AVL9, MAML2, ZNF124, HSP90AB1, PSMD11, TRA2A, GLUL, SACK1A, SCAMP2, SIK3, POLR3A, SLC39A10, KIF2A, KHDC4,
UQCRH, ZFAND3, MZF1, TIMP1, SCARB1, BCL2L1, SON, GART, PDCD10, ADGRV1, ZMYM4, AGPAT4, TAF15, NABP1, RILPL1, DMD, COP1, SETD2, SLC38A1, YARS1, DIPK1A, LEPROT, XPO6, ASXL2, SEPTIN11,
HPCAL1, MOB1A, NGLY1, OSBPL3, CCNY, ILF3, ITGA2B, ITGAV, KIF13A, COG5, RAP1B, CFH, MVD, PTPN1, SERBP1, SEMA4B, MTF2, EFTUD2, BACH2, CLSTN1, RCC2, PLCL1, TAOK3, CS, SSBP3,
UBE4B, UBA2, YTHDF2, SEPTIN6, GNGT1, ABL2, ELOVL5, TBPL1, RCOR1, PA2G4, CDC73, ITFG1, IQGAP1, SAMSN1, ALDH1A2, GRAP2, CERS6, XPO5, KATNBL1, LDHA, ACTG1, MBNL2, LRP8, B3GALNT2, SORT1,
PRKCI, ST6GAL1, OSBPL8, EXOC6, PDS5B, PKIB, PRKAR2A, DYRK1A, STAT3, PIK3CB, CASS4, KIF2C, CABIN1, TET1, PKM, G3BP1, WSB1, TAF1D, VIM, SSR3, BRIP1, CWC27, PTPRA, PCDHB16, POLA2,
VDAC2, PPP2R2A, MAP3K7, RAP1GDS1, LMBR1, DDX17, CRKL, FBXL13, PRR16, SLC2A3, FBXO28, SMARCA4, SLC7A11, MOB3B, ANAPC5, LONP1, INTS7, PIBF1, PDS5A, YWHAZ, SEC24B, ASPM, SF3A3, DNAJC3
